CRCGN017_MCF10A.TP53.M_24H:J15
Homo sapiens, Harmonizome dataset Carcinogenome Chemical Perturbation Carcinogenicity Signatures

DMSO perturbation at 24 h in MCF10A.TP53.M (Carcinogenome)

Set type: small molecule perturbation
Association: gene-small molecule perturbation associations by differential expression of gene following small molecule perturbation
Measurement: gene expression by L1000 assay

Increased expression (15):
- NOTCH1 (notch receptor 1)
- PPP1R13B (protein phosphatase 1 regulatory subunit 13B)
- SSBP2 (single stranded DNA binding protein 2)
- DYRK3 (dual specificity tyrosine phosphorylation regulated kinase 3)
- GFOD1 (Gfo/Idh/MocA-like oxidoreductase domain containing 1)
- E2F2 (E2F transcription factor 2)
- ADO (2-aminoethanethiol dioxygenase)
- BDH1 (3-hydroxybutyrate dehydrogenase 1)
- RAB21 (RAB21, member RAS oncogene family)
- KDM5A (lysine demethylase 5A)
- ST3GAL5 (ST3 beta-galactoside alpha-2,3-sialyltransferase 5)
- GNA15 (G protein subunit alpha 15)
- NOSIP (nitric oxide synthase interacting protein)
- ALOX15 (arachidonate 15-lipoxygenase)
- EVL (Enah/Vasp-like)

Decreased expression (8):
- G3BP1 (G3BP stress granule assembly factor 1)
- CHMP4B (charged multivesicular body protein 4B)
- TES (testin LIM domain protein)
- HEATR1 (HEAT repeat containing 1)
- CRK (CRK proto-oncogene, adaptor protein)
- ANXA2 (annexin A2)
- HAT1 (histone acetyltransferase 1)
- KRT14 (keratin 14)
